Organism: Homo sapiens
Source: Enrichr library LINCS L1000 Chem Pert
Set type: genes differentially expressed after treatment with a drug or compound
Resource: https://clue.io/

Up-regulated or higher (119):
AASS, ABCC8, ACAA2, ACO2, ADAM17, ADH5, AHCYL2, ALAD, ALOX5AP, ANK1, APLNR, APLP1, APMAP, APOA1, APOC4, APOE, APOF, APPBP2, ARF3, ARHGAP28, ARID1A, ARSD, ASGR2, BABAM2, BAX,
BCL7C, BRCA2, C1QA, C4BPA, CA12, CA5BP1, CALU, CBFA2T2, CCDC59, CCDC6, CCKBR, CCND2, CD40, CDC14B, CDC40, CDKN2A, CFH, CHRDL1, CLDN18, CLEC16A, CLTA, COPZ1, CRISP1, DDX52, DDX54,
DENND5B, DHRS12, DMTN, DNAH6, DSG2, E2F3, EI24, EIF2B3, ENPP1, EPS8L1, ETV2, FAM234B, FBXO38, FERMT2, FLJ42627, FOXC2, GHR, GLI2, GNAI3, GSTA3, HES1, HLA-DMA, HLA-DRA, IL16, IL4R,
IMPDH1, ITPR1, KCNH6, LIG3, LOC100508797, LOXL2, LRRC14, MAP4K5, MTF2, NABP1, NOTCH1, NOX4, NOX5, NPFF, ODR4, OTUB1, PAGR1, PCGF2, PNMA2, PNOC, PNP, PPP1R9A, PPP6R1, PRKCQ, PSMD9,
PTPN21, PTPRC, PUS7L, RAB3GAP2, RAD50, SKP1, SLC17A7, SORBS3, SPAG7, STUM, TAF1A, TAF7L, TAX1BP1, TLR5, TMEM230, ULBP1, WASHC3, WWC2, ZNF586

Down-regulated or lower (151):
ALDH3B1, CYP1A2, UBE3B, AKT1, PRKACA, DPP6, GART, NCK2, ICA1, CISD1, H2AZ2, ARID5A, GFRA4, CSTF2T, B3GALT1, CLINT1, MYBL2, ARHGAP33, IHH, TRAPPC6A, GPR161, YJU2, AXIN1, DHRS2, CAPN2,
PDE4DIP, ACTB, FGFR2, TACC2, CLIC3, PROS1, HBB, CTSD, NR2E1, JADE2, FLNB, ACSL5, EPB41L2, ALX3, IFI44L, NPC1, IGSF3, GPR137, SEC61A2, CYP1A1, RRP8, TRAM2, CCNH, EXTL3, FBN1,
EPS8L2, CD209, DLG1, NIPSNAP1, GOLGB1, BABAM2, CDV3, CDHR1, ATP6V1D, BMAL1, CAPN1, CABIN1, VPS72, CADM3, ATP7A, CDKN2D, GZMA, MRPL19, CYB561D2, GUF1, COL4A6, AGER, HNRNPH2, CTTN, DOK1,
SLC19A3, R3HCC1L, PGRMC1, AURKA, NR2C2, CYP2W1, HLA-DPA1, BLCAP, MTFR1, EFCAB14, SHB, ADRB2, CDC42, ADD3, ME2, ATG2B, FN1, NR2F6, ACOT7, CDC42EP2, FABP7, AMH, DIMT1, BEGAIN, AKAP9,
FASTKD2, ARF1, CRISP3, SMNDC1, AP2S1, RBM48, ZMYM2, AKR7A3, PRR15L, DOK2, EDA, EPRS1, HR44, SNTB2, FCGR2C, RPL39L, PMS2P5, THAP11, HNRNPL, FBXL5, GAD1, SPTAN1, RBM6, FERMT2, IL22RA1,
KIAA0485, HOXD10, TMEM242, FBXO11, CROCC, EIF1, NIBAN1, DGKA, CD82, CSNK1G1, FBLN2, CCL5, ADAM12, CCT5, GNG11, GGA3, CAPZB, HILPDA, ATP2A3, ABHD17A, EED, CACFD1, CETN3, FEV, TATDN2,
GDI2

Gene set: CPC006 VCAP 24H-bi 2536-10.0
